Pathway: Trail
Species: Homo sapiens
Database: PROGENy, top 500 responsive genes
Method: consensus signature learned from many pathway perturbation experiments; genes are ordered by significance

Genes that rise when the pathway is active (322):
- WT1-AS: weight 2.23
- GPR18: weight 3.24
- TEC: weight 2.05
- NPY: weight 1.61
- RAG2: weight 1.57
- ZIM3: weight 1.50
- IL40: weight 2.21
- RHEBL1: weight 4.13
- TLDC2: weight 1.75
- KASH5: weight 1.70
- CALML6: weight 1.68
- TMEM273: weight 2.04
- CST7 (cystatin F): weight 2.08
- MS4A1: weight 1.48
- FLCN: weight 1.59
- HVCN1: weight 2.18
- WFDC10A: weight 1.60
- LIM2: weight 1.12
- TESPA1 (thymocyte expressed, positive selection associated 1): weight 0.97
- CD1A: weight 1.69
- ZNRF4: weight 1.03
- TRIM72: weight 1.59
- RAB37: weight 2.95
- BHMT (betaine--homocysteine S-methyltransferase): weight 1.28
- BRS3: weight 0.86
- KRT35: weight 1.08
- KCNA5: weight 1.48
- ATP5F1E: weight 1.46
- MYOC: weight 1.00
- SPINK2: weight 1.33
- RNF175: weight 2.80
- TMEM74: weight 1.23
- CBFA2T3: weight 2.08
- UAP1L1: weight 2.80
- TAS2R9: weight 1.12
- GLIPR1L1: weight 1.16
- NFAM1: weight 1.14
- BACH2: weight 1.94
- NDST3: weight 0.97
- SLC7A9: weight 1.22
- IFNLR1 (interferon lambda receptor 1): weight 1.71
- RGSL1: weight 0.83
- GH1: weight 0.71
- OVOL3: weight 0.87
- LCA5L: weight 1.26
- NLRP9: weight 1.26
- CD79A: weight 0.97
- ODAD3: weight 1.34
- XAB2: weight 1.40
- OR1D2: weight 1.01
- ASZ1: weight 1.18
- MED12L: weight 1.36
- HTR3C: weight 1.09
- RFPL3: weight 1.08
- MS4A5: weight 0.95
- EPB42: weight 0.93
- TTC16: weight 1.01
- VIPR2: weight 0.70
- FMNL1: weight 1.26
- SPATA46: weight 1.22
- VPREB3 (V-set pre-B cell surrogate light chain 3): weight 1.93
- ADAMTSL5: weight 1.20
- LILRA2: weight 1.05
- STARD13: weight 2.10
- KLLN: weight 1.43
- GPX2: weight 1.83
- SELL: weight 2.47
- PTPRT (protein tyrosine phosphatase receptor type T): weight 1.01
- ASB12: weight 1.43
- KIF12: weight 1.19
- RPL34: weight 1.30
- ERVH48-1: weight 1.11
- SLC30A8: weight 0.84
- GCSAM: weight 1.59
- CRYGA: weight 0.88
- SMIM3: weight 3.71
- UCMA: weight 1.19
- GUCY2C: weight 0.93
- TEKTL1: weight 1.26
- DMBX1: weight 1.20
- BANK1: weight 1.68
- RENBP: weight 1.31
- NDUFB1: weight 1.37
- PSG11: weight 0.87
- ATXN3L: weight 0.91
- EPCIP (exosomal polycystin 1 interacting protein): weight 0.74
- ENHO (energy homeostasis associated): weight 1.33
- GNG7: weight 0.80
- KLK1: weight 1.00
- IFNA7: weight 0.83
- CD72: weight 1.68
- SYS1: weight 1.47
- RIMBP2 (RIMS binding protein 2): weight 0.70
- PSD2: weight 1.20
- KRT25: weight 0.97
- SLC5A8: weight 1.13
- RIBC1: weight 0.87
- CCL17: weight 0.93
- OR51E1: weight 1.74
- TMEM258: weight 1.47
- PRAMEF10: weight 0.88
- RGL4: weight 1.32
- CELF6: weight 1.20
- PAX4: weight 0.58
- CD5L: weight 0.77
- LGALS4 (galectin 4): weight 0.93
- PAX1: weight 0.66
- GNAT3: weight 0.80
- DRC12 (dynein regulatory complex subunit 12 homolog): weight 1.31
- TAS2R13: weight 0.89
- KRTAP4-3: weight 1.06
- LINC00313: weight 0.92
- DNAAF6: weight 1.17
- COL6A5: weight 0.74
- CCDC38: weight 1.06
- CNMD: weight 0.84
- CTXN3: weight 0.78
- OR1E1: weight 0.81
- CHRNA6: weight 1.16
- NKAIN3 (sodium/potassium transporting ATPase interacting 3): weight 1.02
- ATCAY: weight 0.99
- AMELY: weight 0.68
- HORMAD2: weight 0.89
- SLC12A5: weight 1.09
- SFTPD: weight 1.13
- TULP1: weight 0.85
- NR1I2: weight 0.76
- ONECUT3: weight 1.05
- RHOQ: weight 1.97
- RIMKLB (ribosomal modification protein rimK like family member B): weight 1.45
- LHFPL5: weight 1.03
- MYRFL: weight 1.38
- CAPG: weight 1.93
- IFNW1: weight 0.79
- LYPD4: weight 0.75
- SLC18A3: weight 0.83
- GAS8-AS1: weight 0.81
- WFDC6: weight 0.89
- BRI3: weight 2.35
- HSD3B2 (hydroxy-delta-5-steroid dehydrogenase, 3 beta- and steroid delta-isomerase 2): weight 0.79
- SMG6: weight 0.78
- INSL3: weight 0.72
- CPA2: weight 1.04
- HOXD4: weight 0.92
- NIBAN3: weight 0.96
- CCDC81: weight 1.28
- PTPN23: weight 1.02
- SCN7A: weight 0.70
- ASB15: weight 0.86
- ZNF835: weight 0.82
- SF3A2: weight 1.42
- DDI1: weight 0.96
- CRMP1 (collapsin response mediator protein 1): weight 0.79
- TUBA8: weight 0.83
- BTBD17: weight 0.98
- CYP2C9: weight 0.58
- AQP5: weight 0.91
- PTGER1: weight 0.70
- TMEM196: weight 0.80
- ISX: weight 1.03
- ZNRF1: weight 1.43
- FHL5: weight 0.60
- CHAD (chondroadherin): weight 0.72
- IRF2BP1: weight 0.82
- QRICH2: weight 1.16
- FAM24A: weight 0.77
- NEUROD4: weight 0.83
- MPG: weight 1.33
- DNMT3L: weight 0.75
- CFAP107: weight 0.87
- ALDH5A1: weight 1.62
- CA5A: weight 0.89
- SEPTIN12: weight 1.03
- PLA2G2F: weight 0.86
- CRYGD: weight 0.76
- COX6C: weight 1.33
- GSDME (gasdermin E): weight 2.35
- OR6A2: weight 0.86
- SPATA16: weight 0.82
- RIMS3: weight 1.11
- ASB2: weight 1.85
- VPS26A (VPS26 retromer complex component A): weight 0.86
- SMYD1: weight 0.81
- CCDC184 (coiled-coil domain containing 184): weight 0.98
- GLRA2 (glycine receptor alpha 2): weight 0.75
- OR6B1: weight 1.12
- RFX6: weight 1.18
- LHPP: weight 1.55
- MINK1 (misshapen like kinase 1): weight 0.82
- SPRN: weight 0.99
- MAP7 (microtubule associated protein 7): weight 1.40
- HRH3: weight 0.57
- SLC3A1: weight 0.59
- ASMT: weight 0.56
- MYCNOS: weight 0.62
- KRTAP5-8: weight 0.78
- PLA2G4F: weight 1.06
- WBP2: weight 1.57
- EXOC3L2 (exocyst complex component 3 like 2): weight 1.00
- PLPPR1: weight 0.87
- USF2: weight 0.98
- FSD2: weight 0.90
- NPAS4: weight 0.81
- HIGD1B: weight 0.77
- KIF5A: weight 0.76
- AKAP7: weight 0.72
- VN1R2 (vomeronasal 1 receptor 2): weight 0.95
- MMP20: weight 0.71
- MYL2: weight 0.87
- KCNK17 (potassium two pore domain channel subfamily K member 17): weight 1.06
- CECR2: weight 0.89
- MISP: weight 1.31
- CELF5: weight 0.81
- ADAMTS20: weight 0.58
- UMOD: weight 0.72
- SCN10A: weight 0.73
- ODAD2: weight 0.62
- GALNTL6: weight 0.88
- NOS2: weight 0.79
- BRINP2: weight 1.05
- CLEC14A: weight 1.09
- OPRM1: weight 0.52
- ANKRD33 (ankyrin repeat domain 33): weight 0.87
- FAM90A1: weight 0.94
- TGFB1I1: weight 2.40
- REC114 (REC114 meiotic recombination protein): weight 0.87
- FAM194C: weight 0.91
- MPP3: weight 0.98
- TBC1D29P (TBC1 domain family member 29, pseudogene): weight 0.73
- SLC17A7: weight 0.75
- DHH: weight 0.83
- NCR3: weight 0.53
- ACMSD: weight 0.93
- MUC7: weight 0.56
- ADAM5: weight 0.57
- TFAP2D: weight 0.94
- SYN1: weight 0.80
- KRTAP4-5: weight 0.95
- COLEC10: weight 0.93
- RXRA: weight 1.52
- TSPY1: weight 0.53
- GAL3ST2: weight 0.88
- METTL21C: weight 0.93
- NLRP8: weight 0.87
- FNDC5: weight 0.74
- SPATA24: weight 0.97
- LRP2: weight 0.78
- DHRSX: weight 1.03
- LAIR1: weight 0.96
- CCDC182: weight 0.69
- NPC2: weight 2.01
- CLCN1: weight 0.62
- GNRHR: weight 0.53
- ILDR1: weight 0.90
- FAM9A: weight 0.82
- DNAJC5B: weight 0.87
- SPINK13: weight 1.07
- UMODL1-AS1: weight 0.87
- DYNLT2: weight 0.62
- KIAA0319: weight 0.71
- HOXB1: weight 0.63
- ASTN1: weight 0.79
- GUCA1A: weight 0.51
- PHOX2B: weight 0.67
- PRSS37: weight 0.88
- CTDNEP1: weight 1.00
- RXFP2: weight 0.91
- TBC1D10B: weight 0.94
- LGMN: weight 2.06
- RERGL (RERG like): weight 0.76
- MGAM2: weight 0.90
- PROKR2: weight 1.06
- SLCO1A2: weight 0.63
- TACR2: weight 0.75
- OR4D2: weight 0.91
- LRIT1: weight 0.65
- KCTD19 (potassium channel tetramerization domain containing 19): weight 0.79
- IGHD: weight 0.71
- SRRM4: weight 0.74
- FOXB1: weight 0.81
- RP1: weight 0.98
- AICDA: weight 0.65
- OBP2B: weight 0.90
- KYAT1: weight 0.78
- RAG1: weight 0.69
- RNF148: weight 1.04
- HSPA1L: weight 0.76
- ZNF672: weight 0.76
- PRPH: weight 0.80
- PLAC4: weight 0.53
- HPS1: weight 0.59
- LRRC31: weight 1.05
- UNC45B: weight 0.83
- DRC7 (dynein regulatory complex subunit 7): weight 0.81
- FTHL17: weight 0.85
- DYRK1A: weight 0.48
- ZCCHC3: weight 0.70
- SLC6A1: weight 0.78
- SCGB3A1 (secretoglobin family 3A member 1): weight 0.87
- SLC22A24: weight 0.84
- PAK4: weight 0.64
- CEACAM4: weight 0.62
- DEFA5: weight 0.73
- SPAM1: weight 0.49
- CD300LF: weight 1.78
- CYP4F11: weight 1.24
- CCDC7: weight 0.59
- GARIN4: weight 0.74
- TSC22D1: weight 1.35
- RGS7 (regulator of G protein signaling 7): weight 0.75
- TGM3: weight 0.73
- ART1: weight 0.55
- PTPRE: weight 1.40
- OR10A4: weight 0.94
- OR1J2 (olfactory receptor family 1 subfamily J member 2): weight 0.80
- SLC22A9: weight 0.95
- TFAP2E: weight 0.88
- SAG: weight 0.65
- IL3RA: weight 0.80
- POU5F2 (POU domain class 5, transcription factor 2): weight 0.77
- SLC39A1: weight 1.03
- WAS: weight 0.59

Genes that fall when the pathway is active (178):
- FRMPD1: weight -2.23
- WNT8A: weight -1.85
- TAS2R5: weight -2.18
- KLHL14: weight -1.76
- SCNN1D: weight -1.42
- GNL3L: weight -2.06
- TMEM259: weight -1.49
- DMRTC2: weight -1.49
- NPW: weight -2.20
- ADAMTS17: weight -1.58
- AGAP6: weight -1.85
- LINC03043: weight -1.43
- WDR97: weight -1.35
- HTR1F: weight -1.44
- PDAP1: weight -1.37
- CCDC28A-AS1: weight -1.63
- LSM12: weight -1.98
- DNAJB8: weight -1.37
- KCNAB3: weight -0.95
- TLR10: weight -1.52
- RRP12: weight -1.14
- OR5K1: weight -1.26
- STEEP1: weight -1.38
- VHL: weight -1.19
- DDX19A: weight -1.46
- DDX42 (DEAD-box helicase 42): weight -1.40
- AGAP4: weight -2.57
- MED18: weight -1.84
- MCCC2: weight -1.58
- AFMID: weight -2.31
- RBBP5: weight -1.69
- QPCTL: weight -1.09
- CLVS1: weight -1.29
- ZNF99: weight -0.99
- TXNL1: weight -1.14
- FAAP24: weight -1.37
- NAP1L4: weight -0.96
- HNRNPH1: weight -1.35
- PLGLB1: weight -1.56
- U2AF1: weight -1.68
- TARS3: weight -1.64
- GATC (glutamyl-tRNA amidotransferase subunit C): weight -1.36
- GCSAML: weight -1.27
- GADL1: weight -1.18
- AFG3L2: weight -1.10
- COG2 (component of oligomeric golgi complex 2): weight -1.31
- MSS51: weight -1.49
- CANX: weight -1.43
- NTN3: weight -0.87
- SLC38A1 (solute carrier family 38 member 1): weight -2.53
- ANAPC5 (anaphase promoting complex subunit 5): weight -1.48
- SFSWAP: weight -0.99
- SYDE2: weight -2.00
- CYFIP1: weight -1.48
- REXO2 (RNA exonuclease 2): weight -1.46
- UBE2G2: weight -1.82
- MFN2: weight -1.11
- CSNK2A1: weight -1.19
- SSBP3-AS1: weight -1.34
- EGFEM1P: weight -1.17
- MPIG6B: weight -0.87
- GSC2: weight -0.86
- CMTM6 (CKLF like MARVEL transmembrane domain containing 6): weight -1.32
- PIP5K1A (phosphatidylinositol-4-phosphate 5-kinase type 1 alpha): weight -1.45
- ZNF276: weight -0.87
- UBE2D3: weight -0.88
- KARS1: weight -1.82
- SET: weight -1.54
- TEX22: weight -1.15
- CABS1: weight -0.93
- RUFY1: weight -0.93
- IMPG1: weight -0.71
- SLC10A4 (solute carrier family 10 member 4): weight -1.78
- NDUFS1 (NADH:ubiquinone oxidoreductase core subunit S1): weight -1.28
- GPR83: weight -1.21
- LUC7L: weight -1.16
- TMED2: weight -1.86
- FNBP4: weight -1.13
- CAPRIN1: weight -1.04
- BEND2: weight -0.86
- DTNB: weight -0.71
- ZNF207: weight -1.16
- GDI2: weight -1.27
- RAD52: weight -0.77
- SPATA1: weight -0.78
- TMPRSS11B: weight -1.08
- STX16: weight -1.38
- GCNA (germ cell nuclear acidic peptidase): weight -2.64
- DERL1: weight -0.96
- RAB35: weight -1.12
- NUCLEOLIN (nucleolin multifunctional protein): weight -1.60
- IFNA8: weight -0.63
- OSBP: weight -0.86
- GLYATL1: weight -0.86
- RBFOX2: weight -0.93
- ZFP14: weight -1.49
- TRBV27 (T cell receptor beta variable 27): weight -1.06
- BPNT1: weight -0.90
- CPSF1: weight -0.89
- ANKMY1: weight -0.51
- EFCAB10: weight -1.33
- PRKRA: weight -1.32
- KCNH7: weight -0.73
- AKT1S1 (AKT1 substrate 1): weight -1.53
- TEKT5: weight -0.80
- INSL5: weight -0.70
- CTNNB1: weight -1.43
- EIF3B: weight -1.37
- CMA1: weight -0.76
- PTCD2: weight -1.49
- MRTO4: weight -2.96
- HSP90AB1 (heat shock protein 90 alpha family class B member 1): weight -2.39
- DDX24: weight -1.34
- NOC2L: weight -1.50
- DUSP21: weight -0.75
- NT5DC4: weight -0.85
- AGAP9: weight -1.35
- ARGLU1 (arginine and glutamate rich 1): weight -1.17
- ANKS3: weight -0.90
- EHMT1: weight -0.81
- ZNF221: weight -0.66
- HSPD1: weight -1.97
- ELAVL1: weight -1.12
- FAF2: weight -1.37
- ADGB: weight -0.59
- DNAJC14: weight -1.92
- FARSB: weight -2.38
- KCNH1: weight -1.01
- HSPA5: weight -2.49
- PCDHAC1 (protocadherin alpha subfamily C, 1): weight -0.81
- GTF2I: weight -1.45
- NEUROG2: weight -0.85
- VARS1: weight -1.75
- FAM215A: weight -0.74
- CCT4: weight -1.39
- TRAPPC3L: weight -0.94
- MATR3: weight -1.66
- SPDYE2: weight -1.19
- PPIB: weight -1.46
- NLGN4X: weight -1.48
- TNMD: weight -0.74
- TP53BP1: weight -0.76
- ZNF544: weight -1.01
- COPA: weight -0.78
- ADAMTSL2 (ADAMTS like 2): weight -0.70
- LRRFIP2: weight -0.89
- PWP1: weight -1.35
- CHCHD3: weight -1.14
- OPA3: weight -0.82
- SART1: weight -0.83
- NEUROG1: weight -0.62
- FBXO36: weight -0.79
- TPM3: weight -0.84
- SRSF6: weight -1.65
- SCART1: weight -0.78
- SRSF4: weight -0.90
- TSTD2: weight -0.86
- BLID: weight -1.65
- APTX: weight -0.84
- EMC1: weight -0.88
- PEX5: weight -0.86
- FAM184B: weight -1.07
- RPS6KB2: weight -0.89
- XRCC5: weight -1.11
- PEX10 (peroxisomal biogenesis factor 10): weight -0.94
- PLEKHB2 (pleckstrin homology domain containing B2): weight -0.89
- GALNT8 (polypeptide N-acetylgalactosaminyltransferase 8): weight -0.69
- LILRB5: weight -0.68
- KICS2: weight -1.72
- KIF1A: weight -0.58
- EIF4G1: weight -1.66
- CRCP: weight -0.97
- ITGB1BP2: weight -0.78
- MTHFD1: weight -1.75
- SUPV3L1: weight -1.29
- CXCR3 (C-X-C motif chemokine receptor 3): weight -0.57
- TGFBRAP1: weight -1.13
- TSR1: weight -1.58
